Organism: Homo sapiens
Source: Harmonizome dataset DeepCoverMOA Drug Mechanisms of Action
Set type: drug perturbation
Association: gene-small molecule associations by differential expression of gene following small molecule perturbation
Measurement: protein expression by mass spectrometry

High expression (100):
JAK3, ADCY10, CASTOR2, RAD23B, TP73, CEP128, DKK1, RNF220, SELENOI, TPM2, KMT2B, PPP2CA, PRPF38A, ARID5B, DONSON, PRKRIP1, FUNDC1, RTN4R, METTL22, GPALPP1, CACNA2D2, KLHL15, PCLAF, RPL17, NUP62,
ENO1, TJP1, CNNM4, DCTN2, ST13, TNNC2, FAAH, PIH1D1, POTEE, SLC43A3, PCNX1, SYAP1, CHCHD4, KIF21A, INO80B, RGL2, GCSH, DENND5A, CDC37L1, HMGN3, VGF, NFU1, TMC4, CCDC9B, FAM177A1,
PEX5, MREG, RWDD1, UBQLN2, ATXN7L3, MIEF1, RBMX, ENTPD5, SELENOF, ALG3, PPP1R2, RIPK4, MXRA7, PLAAT3, ARL6, RPN2, ELFN1, DESI1, TRMT112, ATP9B, ZNF503, CNTNAP3, SLC5A3, ZNF444, TRIML2,
RAB6D, FAT3, NEMP1, RPAIN, ASF1B, ANKRD44, TPBG, PFKFB1, TCHP, SLC16A10, CALM2, SPC24, CABLES2, FUBP1, HAUS7, MYL6, SELENOK, PTMS, DYNLL1, TTC7A, BSDC1, TEN1, ZC3HAV1L, RCN2, MYADM

Low expression (100):
PIP, AZGP1, B3GNT3, ANKRD12, ELF2, ALDOA, BOD1, PARPBP, TMEM39A, OBSL1, KIAA1958, VGLL4, CD58, LYSMD2, TMEM63A, UCHL5, MYH15, GET1, POMP, YIF1A, MDK, YDJC, POLR2M, ZC3HAV1, KLC1,
DDA1, WDR25, FERRY3, TRIAP1, ZNF264, EFNB1, RFX7, AGAP3, DOLK, MEX3A, DERL1, SLC35B1, CNTROB, ERCC8, GATC, GJC1, TAF10, FZD3, TJP3, ESYT2, EPHX4, TUFT1, SEMA3A, KLF10, OGDHL,
SUMF1, MPDU1, ZNF624, LOXL2, MED22, SHKBP1, CENPT, TTN, KICS2, P3H2, NAAA, PPIP5K1, HSP90AB4P, TMEM222, HM13, RGL3, ENTPD2, NOP10, ICAM1, MBLAC2, KCTD1, PIGX, NDFIP1, SULT1C2, PECR,
ZDHHC23, WIPF3, WASF3, LTBR, BOLA1, LYPLA2, CCDC90B, MIIP, SYDE1, BAHCC1, PRMT2IP, NEB, PCNX3, PREX1, COQ2, FN1, SNAPIN, HLA-A, UBE2C, PCGF6, ARSD, R3HDM2, HMGXB4, ANAPC10, ALAS1

Gene list: Thymidine
A pyrimidine 2'-deoxyribonucleoside having thymine as the nucleobase. (Chemical Entities of Biological Interest Ontology, CHEBI_17748)
Link: https://pubchem.ncbi.nlm.nih.gov/compound/5789
